Bimiralisib_HS-578T
Homo sapiens, Harmonizome dataset Tahoe Therapeutics Tahoe 100M Perturbation Atlas

Bimiralisib perturbation in HS-578T cell line (Tahoe Therapeutics)

Set type: drug perturbation
Association: gene-drug perturbation associations by differential expression of gene following drug perturbation
Measurement: gene expression by RNA-seq

Increased expression (100):
PSD3, NKAIN3, IFI6, ZBTB20, DPYSL3, PARP14, TIMP3, SP100, SQSTM1, B2M, GAPDH, PALLD, PDLIM5, MBNL1, SOD2, IFI44L, HSP90AB1, STAT1, IFIT3, HLA-E, SAMD9, IGFBP7, ACTG1, RPS8, GOLGB1,
RND3, MX2, RPS12, GBE1, ALCAM, RSAD2, EIF2AK2, IFITM3, VCL, CFB, PLSCR1, MT2A, RPS3, RIGI, ENO1, ANKRD28, ISG15, VIM, IFIH1, FBXO32, IFITM1, RPS2, DSTN, MYADM, OPTN,
NEK10, IFIT2, TPT1, IFI16, ATP2B4, LRRFIP1, HLA-B, GBP1, AKAP9, HDAC9, BBS9, RPS6, RPS25, VMP1, PARP9, CSGALNACT1, AEBP2, NFATC2, GBP2, TPM4, XAF1, RACK1, VPS13B, LIMA1, LDHA,
FOXP1, RPL37A, BRD2, DTX3L, DST, RPL26, COL3A1, RPS23, RPL36, MX1, PLSCR2, TRPC1, BPTF, PMP22, EIF1, N4BP2L2, CALD1, TLE4, SLC7A2, SEMA3C, YWHAH, BNIP3, PIEZO2, RPL11, NEK11

Decreased expression (100):
COL6A3, NDRG1, HSPA5, SERPINE1, IGFBP3, CDH13, HSP90B1, TRIO, COL1A1, PDE10A, ATP13A3, KCNMA1, CADM1, UBR5, COL5A1, TMSB10, F3, LOXL2, LMAN1, ASPH, COL1A2, ELL2, DLG1, CXCL8, ADAMTS6,
STC1, HMGA2, CAMTA1, SPOCK1, LOX, CALR, ERO1A, GARS1, GRB10, JARID2, NALF1, EGR1, ZNF292, SPAG9, MTSS1, TFPI, PTMA, SEMA5A, FN1, ANKRD11, IER3, ZFAND3, CANX, USP3, WSB1,
NAMPT, SPARC, FYN, EFNA5, TM4SF1, COL7A1, UBA6, ITGB1, PABPC1, RTN4, ADAM9, RICTOR, ITGA2, FMNL2, TNFRSF10B, RLF, GOLGA4, CLINT1, DOCK5, CALU, MYO10, VCAN, ERRFI1, RERE, RAB6A,
COG5, YWHAZ, HSPA9, PTK2, RUNX1, ECE1, TMEM165, KDM3A, COL6A1, MAP4K4, ITGA5, KMT2E, RRBP1, AGAP1, BHLHE40, SEC24A, KDM7A, CABIN1, TFG, TMEM158, RBPJ, COPA, P4HA2, QKI, RBM39
